Organism: Homo sapiens
Source: Harmonizome dataset LINCS L1000 CMAP Signatures of Differentially Expressed Genes for Small Molecules
Set type: small molecule perturbation
Association: gene-small molecule associations by differential expression of gene following small molecule perturbation
Measurement: gene expression by L1000 assay

Increased expression (143):
1060P11.3, AGR2, ANXA3, ANXA4, APOD, ASAP2, ASS1, ATP9A, AZGP1, BAG6, BHLHE41, BTBD3, CALCOCO1, CAMK2N1, CCN2, CCNG2, CD55, CDIPT, CDKN1B, CEACAM6, CFB, CHAC1, CHI3L1, CHRDL1, CLIC5,
CORO1B, CREBL2, CST1, CTSA, CUTA, DAB2, DHRS3, DIAPH2, DOCK9, DST, DUSP4, EDN3, EIF4B, EMP1, EPCAM, ERBB2, ETHE1, ETV1, F13A1, FAXDC2, FOXO4, FXYD3, FZD7, GATA3, GPNMB,
GSDMB, GULP1, H2AC6, H2BC12, H2BC21, H2BC5, H2BC8, HBP1, HECA, HLA-E, HSD17B11, IDS, IGBP1, INPP4B, IRF6, IRS1, IRS2, KLHL24, KRT18, KRT19, LCN2, LETMD1, LGALS8, LXN, MAFF,
MAN2B1, MAOA, MAP7, MLPH, MSLN, MTUS1, MVP, MXI1, NEAT1, NOP53, NUPR1, OGT, OLFM4, ORAI3, OSBPL1A, PAPSS2, PIK3IP1, PLCB4, PNRC1, PPL, PROM1, PROS1, PRSS23, PTGS2, QARS,
QPCT, RARRES1, RGS5, RNASET2, RND3, RSRP1, RTN2, S100P, SAT1, SCGB1D2, SERPINA3, SERPINF1, SGK1, SLC1A1, SLC25A6, SLC35E2B, SLC38A2, SNHG32, SPINT1, SPSB3, SQSTM1, ST6GALNAC2, STON1, TACC2, TBX3,
TCF7L2, TFAP2C, TFF1, TFPI, THBS2, TIMP3, TLE4, TMEM135, TNFRSF21, TOX, TPP1, TSPAN8, TXNIP, VAT1, WDR13, YPEL5, ZNF264, ZNF277

Decreased expression (134):
ABCC5, ACLY, AK4, ANP32E, ASF1B, ATAD2, AURKB, BNIP3, BOP1, CA12, CACYBP, CALML3, CCNA2, CD320, CDC25A, CDC42, CDC6, CDK2, CENPU, CHEK2, CIT, CKS1B, COL5A1, CXCL14, CYB5A,
CYCS, DBF4, DDIT4, DTL, EIF5A, ENO1, ENO3, EREG, EZH2, FABP5, FAH, FANCI, FEN1, FGFR3, FKBP11, FOSL1, GAL, GBP1, GCLM, GINS1, GINS2, H2AX, HAT1, HELLS, HILPDA,
HNRNPD, HPRT1, HSPA14, IFI44, IFI44L, IGFBP3, KIF18B, KRT10, LMNB1, LMNB2, LSM4, MAD2L1, MARS1, MCAM, MCM10, MCM2, MCM3, MCM4, MCM5, MCM6, MCM7, MELK, MRTO4, MTHFD2, MYBL2,
MYCBP, NME1, NOP56, NSD2, NXT1, PAICS, PAK1IP1, PBK, PCNA, PFKFB3, PLBD1, PLOD2, POLE3, POLR3K, PPAT, PPP1R3C, PRPF4, RAD51, RAD54B, RFC2, RFC3, RFC4, RPA3, RRM2, RRS1,
RUVBL1, S100A2, SACS, SFN, SIVA1, SKP2, SLC16A3, SLC37A4, SLC7A5, SNRNP25, SNRPA1, SNRPB, SNRPF, SNRPG, SPC25, SRC, SRM, SRSF2, STRA13, SUV39H1, SYNCRIP, TFDP1, TIMELESS, TIPIN, TK1,
TMEM97, TMPO, TRIP13, TUBG1, TYMS, UCHL1, UNG, VRK1, ZFP36L1

Set: BRD-A18328003_GDC-0980_PC3_24_h_10_um
